# LJP007 A375 24H-everolimus-0.12

Organism: Homo sapiens
Source: Enrichr library LINCS L1000 Chem Pert
Set type: genes differentially expressed after treatment with a drug or compound
Resource: https://clue.io/

Up-regulated or higher (63):
ACTA2, ADH5, AHR, ALDH6A1, ALDOA, APOBEC3G, AREG, ATP1A2, AXIN1, BBLN, BEX4, CCND2, COL1A1, CYBA, DEPTOR, ENPP4, FAM3C, FBLN1, FBN2, FN1, FOXN3, FZD10, GABBR2, GATAD1, GREB1,
IGF1R, ISLR, KRT19, LMO2, LXN, LYPD1, MAN1A1, MEF2C, MUC5B, NID1, NPDC1, NPTX2, ORM1, PAPSS1, PBX1, PIGP, PLAGL1, PLAT, PLPP3, PLSCR3, POSTN, PPP2R5E, RAMP1, SCGB2A1, SELENOP,
SLC2A10, SPINK1, SRSF6, SST, TBC1D5, TCF4, THBS2, TMEM158, TMSB15A, TSPAN7, VCAN, XYLT1, YBX3

Down-regulated or lower (20):
- ALDOC (aldolase, fructose-bisphosphate C)
- ANXA3 (annexin A3)
- BST2 (bone marrow stromal cell antigen 2)
- EPB41L4B (erythrocyte membrane protein band 4.1 like 4B)
- EPHA3 (EPH receptor A3)
- FAM13A (family with sequence similarity 13 member A)
- GABRE (gamma-aminobutyric acid type A receptor subunit epsilon)
- GRWD1 (glutamate rich WD repeat containing 1)
- IGHM (immunoglobulin heavy constant mu)
- LTF (lactotransferrin)
- NOL3 (nucleolar protein 3)
- PFKFB3 (6-phosphofructo-2-kinase/fructose-2,6-biphosphatase 3)
- PMM2 (phosphomannomutase 2)
- RGS2 (regulator of G protein signaling 2)
- RPS6KA1 (ribosomal protein S6 kinase A1)
- SGK1 (serum/glucocorticoid regulated kinase 1)
- SHB (SH2 domain containing adaptor protein B)
- SMAD1 (SMAD family member 1)
- VDAC1 (voltage dependent anion channel 1)
- VTCN1 (V-set domain containing T cell activation inhibitor 1)
